# CR2

Organism: Homo sapiens
Source: Harmonizome dataset LINCS L1000 CMAP CRISPR Knockout Consensus Signatures
Set type: gene perturbation
Association: gene-gene associations by differential expression of gene A following perturbation of gene B
Measurement: gene expression by L1000 assay

complement component (3d/Epstein Barr virus) receptor 2. This gene encodes a membrane protein, which functions as a receptor for Epstein-Barr virus (EBV) binding on B and T lymphocytes. Genetic variations in this gene are associated with susceptibility to systemic lupus erythematosus type 9 (SLEB9). Alternatively spliced transcript variants encoding different isoforms have been found for this gene.[provided by RefSeq, Sep 2009] (NCBI Entrez Gene Database, 1380)

Increased expression (250):
HERPUD1, KRT14, TIMM22, SERPINB2, JCHAIN, AMIGO2, PLAAT3, S100A10, FN1, FST, CRYAB, KRT5, DDIT3, EIF1AY, FKBP11, STK26, VEGFA, CSTA, HTRA1, AKR1C2, CHAC1, KRT17, RPS4Y1, LSM5, KDM5D,
CA12, TM4SF1, INAVA, CXCL13, ARMCX1, HLA-DQA1, KRT16, CREB3L2, MZB1, ADO, TFPI2, MT1X, NVL, HSPA1A, COCH, BPGM, CDC20, KRT6A, AMOTL2, PLK2, AKR1C1, FXYD2, DKK1, AHNAK2, POU2AF1,
GADD45A, TACSTD2, SLPI, PYCARD, STC2, VAMP8, UPP1, XCL1, COG7, BPHL, CD9, IPO13, CXCL9, KRT6B, SFN, SERPINB1, SLC2A1, DNAJB9, ASS1, INHBA, BBOX1, PERP, SMAD7, PEG10, DDX3Y,
KRT7, KRT15, DSP, PDZK1IP1, LITAF, ANXA4, AKAP9, PDGFC, WASHC4, CYP27B1, MAMLD1, HMOX1, DPP4, BAMBI, PTK2B, ASNS, PXDC1, PLAAT4, S100A11, GABRP, KRT19, APOD, CRISP3, LGALS3, TRIM29,
DEFB1, NDRG1, CD37, TUFT1, ZBED2, PPP1R3C, FRZB, ADM, EPS8L2, NPIPB3, KRT23, MT1G, DUSP5, SOWAHC, BMP4, IGFBP6, RPS27L, OSBPL10, TCF7L1, CPSF4, SIX2, RALB, RBM47, CALB1, OSBPL1A,
MT1E, CD79A, TARP, TNFRSF17, SERPINI1, PTHLH, TXN, GNLY, SYNE3, CCNG2, AKR1B1, MT1HL1, FSCN1, CRCT1, MINK1, RRAGC, RHCG, NOTCH2NLA, TIPARP, TNFRSF12A, ATP8B1, CYP1B1, SLC6A14, ANXA1, CRYBG1,
PFKP, TUBA4A, CNOT4, CALML3, ARHGAP22, LAMC2, CDA, KL, MT1F, PTPRK, IRF4, PDLIM1, DOCK4, LDOC1, CAPG, PLOD2, BTF3P11, COL9A2, LGALS2, PHLDA2, FAM117A, FAM110B, NEU1, POSTN, SLC2A6,
CAVIN3, CITED2, SLCO4C1, GLS, SERTAD2, CKS2, PKP1, CAPN2, MAST4, VEGFC, CDH16, SLC3A1, DIPK1A, AKR1C3, KLRK1, S100A14, SCN3A, COMP, HDAC9, NRG1, MT1H, PPL, S100A2, HOMER3, SLC14A1,
SUGCT, SCPEP1, HMGN3, SNHG14, EFHD1, FNDC3B, HK2, CNIH4, EN1, COL11A1, CXCL11, MIR22HG, GDPD3, USP3, KRTAP1-1, RBM34, DKFZP586I1420, BTG1, YBX3, GALNT14, AKAP8, ACAN, TGFA, WARS1, ODC1,
ANXA2P2, FOLR1, GAS6, TMPRSS4, CD19, MYOF, WNT5B, SSR4, COL4A6, PCOLCE2, IQGAP1, HSPA6, RBBP6, DGKA, RND3, ARHGEF28, CD79B, CTNND1, MVP, LTF, STAT4, LYPD3, USP9Y, ARHGEF2, H2BC5

Decreased expression (249):
ARID4A, HBB, XIC, TCIM, SDC2, DHRS3, FZD6, NRN1, FABP4, MTUS1, PLA2G2A, SPARCL1, OLFM1, FKBP5, SLC26A2, ADH1B, ALCAM, IGF1, APOLD1, IGFBP2, C7, CFI, SCAMP1, LAMA4, SERPINA3,
FGFR3, EGR3, GLUL, PLAT, CD93, RAD23B, SELENOP, TMEM204, AKAP12, LAPTM5, NLGN4X, ADD3, MECOM, HSPB1, SCD5, LMNB1, RRAGA, SLIT2, ASH2L, GPC3, VWF, SRPX, COPS7A, PRMT1, ASCL1,
DPYSL3, DDHD2, SMC1A, OPHN1, FBN1, SELL, TSPAN13, CYBRD1, ANOS1, LEF1, ALDH3B2, GPM6A, PBK, BEX3, B3GNT1, SRSF1, CD36, CAVIN2, SPON1, HP, NTRK2, AP1S2, LYVE1, PDGFRL, EIF5A,
CST3, RPS6KA2, CTSK, PEA15, CDH5, HEY1, EPHB2, DLGAP5, EIF4G1, ERAP2, TWIST1, GPR183, MSL1, INSR, F13A1, IFI16, NID1, AKAP7, COL18A1, PRKD3, GARS1, SYNE2, TYRP1, ITGA6, LMO2,
PBX1, FXYD6, KIF20A, PSMC3, ADH1C, LRIG1, ETS2, SPARC, TBC1D9, CLEC2B, FOXF1, PDZD2, DMD, STAT3, CD163, FPGS, LGALS13, RNASE1, ADCY3, LIG1, TFF3, PLPBP, DIO2, CDH2, HADHA,
RELN, EDNRB, ELOVL2, MMD, TAF9B, CPVL, FABP1, TAF15, AZIN1, HYOU1, PRRX1, SPRY1, NMU, BIRC5, CHN1, CLDN5, LAPTM4B, SUB1, CDS1, MARCKSL1, GPD1L, BTBD3, NR2F1, UGT2B28, CD320,
PACSIN3, MEF2C, MOXD1, F2R, EEF1A2, LAMP5, TUBB2A, AQP4, MYBL2, CADPS2, TERF2, TCF4, HPF1, DLST, LOX, ELK3, SRPX2, THBS4, GANAB, SOX17, BCL2, NUCKS1, STK10, HNRNPA0, ACSL5,
GAA, DDX11, MDK, FKBP10, CDC42, EMP2, EDN3, GLTP, KIF1B, ITGB3, LRRC17, STMN2, SCNN1A, CYP2B6, SORD, EPAS1, MSX1, CIRBP, MAB21L2, WFDC2, FCGBP, SORL1, IL1R1, HERC5, ASF1B,
PCYOX1L, SPC25, RAPSN, SCARB2, IDH2, SLCO1B3, SAMM50, TMED9, CCNF, ALPL, SYK, CYP4B1, LDB2, ANO1, PLP1, RER1, SPP1, DHCR24, TMOD1, CALCRL, LMAN1, GALNT12, HMMR, EIF4EBP1, CTBP1,
KIF15, HSDL2, ERLIN2, LRP4, VCP, KLF9, EXOC5, NFIB, SYBU, ERAP1, NEK2, OIP5, CD302, TSPAN5, C1R, LANCL1, PTCH1, DLAT, DCAF10, HMGCS2, LYZ, CCNB1, RPS6KA1, BEX1

Link: https://ncbi.nlm.nih.gov/gene/1380
